BRD-K53319404
Homo sapiens, Harmonizome dataset LINCS L1000 CMAP Chemical Perturbation Consensus Signatures

Set type: small molecule perturbation
Association: gene-small molecule associations by differential expression of gene following small molecule perturbation
Measurement: gene expression by L1000 assay

Increased expression (325):
RPS29, TYRP1, SLC22A6, ZBTB24, RACK1, GPR143, CUBN, RPL37, NPHS2, RPLP1, RPL23AP32, MSRA, SLC22A8, FBXW10B, NPHS1, SLC13A3, FMO1, SHMT1, RPL31, SLC22A2, TP53TG1, OCA2, KL, TYR, GFRA3,
KCNJ9, PPP1R16B, INCENP, RPS14, PTGER4, CHRM4, BTF3, GBA3, BTG2-DT, NAAA, SLC5A4, UMOD, RNF185, VWA7, HAO2, TEX13B, IL18BP, NRIP2, SLC68A1, SEMA6D, ACVRL1, B3GNT4, ALPL, BTBD18, EZR,
CADM3-AS1, RPL30, ANO2, HTR1A, KIF5A, KCNMB4, HJURP, TNN, CLDN6, SLC5A2, FTO, CNDP2, ABCB1, POM121L2, RPL29, NACA, HOXB1, HNF1B, DKK4, MYO16, QPCTL, LHX1, ACSM1, ATIC, DISC1,
NECTIN1, YWHAB, RGR, CLDN11, PIP4K2A, SPTBN5, VDAC1, ESR2, KCNIP2, KCNMB3, MC4R, HTR3A, BEST1, NOCT, PTH1R, ZBTB44, PDE4C, EMX1, NAT8B, TOX, SERPINB9, MCTP1, CAPN3, DIPK2B, VAMP8,
GRM4, PMEL, LGMN, INO80D, DCHS2, F3, RNF4, AKAP5, NME1, KCTD14, PRRG2, CHEK2, SLC6A12, OBSCN, CHRM5, EXO5, PTPRB, GLYAT, SLC17A1, MDH1, TRIM48, ABCA4, APEH, AVP, OLA1,
SLC45A2, SOD3, PDE3A, PVT1, RGS12, MFNG, ALDH3B2, FN3K, MC1R, STOM, CLIC5, HEYL, PRKX, CIT, RAB40AL, FUT3, RPS20, SFRP1, H4C1, AGMAT, LHX2, SNX29, ABCB4, ZIC4, SLC22A14,
SLC47A1, CRYBB3, SLCO4C1, LHX5, NUTF2, CDKL2, FZD9, CNTN6, LMO2, FUT6, RAMP3, RPL18, FAM76A, CD320, SLC16A6, LRP2, GPR20, AQP7, SULT1C2, CDH6, ECE2, WDR4, CNTN2, ST8SIA3, ZNF839,
RPL11, LENEP, PCDHGA9, SLC12A3, PRR34, DRICH1, IVL, TPGS2, FAM124B, CD207, AFF2, NCDN, DNAJC15, KPLCE, HNRNPD, KIR2DS4, MT4, TEX10, SLC6A13, RHOBTB2, ADGRA3, DNAAF8, DNAH2, TAF6L, TRPM3,
KLK14, TNFSF11, EMCN, RPSA, ARHGAP15, SATB2, CAMK1, NQO2, ADPRH, COL17A1, DNASE1L2, POU5F1B, PACC1, RPS14P3, SCCPDH, SCN5A, PSTPIP1, TMEM243, AMOT, NYX, MAGI1, POU2F1, SLC17A3, CARD8, ACSF2,
RNASET2, GDF10, RASGRF1, PTMA, FMO2, APOM, RAB21, NRL, KCND1, PLEKHJ1, ABCG4, RAB38, TOMM34, HRH2, COX5A, HOXA5, MTNR1B, FABP5, SULT1B1, FGL2, SERPINA1, PAH, SLIRP, MYOZ3, TEX28,
AGPAT5, KCNK12, SLC2A9, RPL4, ERAP2, RBM19, HEY2, SCN10A, TXNL4A, RUNDC3B, FZD8, ADGRG6, OR7C2, EBLN2, SLC22A13, PLGRKT, C11orf21, UBTD1, LORICRIN, XPNPEP2, HYI, CLDN16, PNPLA4, TLL2, FOXC2,
RNF186, PPCS, DNASE1L3, EGOT, ALG3, CHAD, TXN, C1QBP, VPS53, APRT, PSMD14, MGST2, WNT8B, STARD13, ASMTL-AS1, RANBP17, OSBPL7, LY6G6C, MADCAM1, CHD7, EDEM2, SLC25A42, KLHL29, MYCT1, PDZK1,
PCDHB1, RPLP0, PPT1, CYP2U1, GSTCD, DPPA4, PIGG, LINC03124, KCNC3, OR2F1, ADAM11, MOB3B, BHMT, LCN1, GPM6B, POP5, CGB3, NEDD4L, TMEM176A, ATOX1, GDF9, ALOX15B, PODNL1, DSC1, CTSC

Decreased expression (231):
COL1A2, YJU2B, ENOX2, SETMAR, WNT5A, TREM1, SPEG, MAN2B1, ECM2, COL3A1, NR0B1, UBE3C, SCAPER, FGF7, ATP13A3, POLR1F, VEGFA, PRKAG2, PLAAT1, B3GALT2, PDZRN3, CWC25, TM4SF20, LTBP1, LRP6,
SLC27A5, DCAF6, ADA, SMARCD3, CPSF4, DTWD1, USP47, COL11A1, RPS15A, JAG1, PACRG, SNAPC1, RAB23, PHKB, REPIN1, ZNF155, AHCTF1, RNF11, NUMB, DRC9, MATCAP2, INTS12, CCL7, KRT24, ZDHHC8BP,
RBFOX2, SYCP2, HSD17B6, VPS54, GREM1, PPP1CB, MYLK, NCAM1, FAM8A1, LMO7, GATA4, PPFIA1, FAM32A, RGS4, CKAP4, SULF1, PKD1, LMOD1, EMILIN1, RDH5, SERPING1, TSPAN2, RPGRIP1L, BMP1, TMOD1,
PRR14, ING2, IL26, ARL4A, SPATA6L, CRELD1, SIRT4, ULK1, CWH43, PTPRF, LINC00115, ETAA1, INHBA, EIF4EBP1, KRT12, DENND2B, INTS8, NCOA3, TCF4, CEP104, RALA, TCEAL9, AEBP1, CDH11, EDNRA,
STK38L, ZFP37, PGM3, DOK4, COL1A1, CDK5RAP3, GREM2, MORF4L2, N4BP1, KCNH2, OGFOD2, HOXD10, AQP9, LRRC31, MAP1S, PYCR1, LLGL2, UNC5C, AKAP9, EDEM3, SEC24D, NBPF10, NDRG1, TCEAL4, CSPG4,
TINF2, VGLL3, SVIL, GPATCH1, CCDC15, KCNN3, MLF1, IFT70A, EEF1A1, THRA, LAMA4, USP16, B4GALT4, KAT8, MAP3K7CL, RRP12, ATP11B, IDS, ST13, RGS16, GOLGA4, EEF1AKMT3, HEPH, RAB27B, GNA12,
CYP3A4, PLOD2, CHST1, LRRC15, GSTM4, RASGRP2, CCDC121, HLX, RRN3, NUMA1, ZNF177, ELL, UBR2, KDM1A, GYPE, CRY2, NID2, LPAR2, UFSP2, SLC11A1, INSIG2, SLC39A14, KIAA0586, PAFAH1B1, DPY19L2P2,
RSBN1, ZNF248, COL5A1, WIZ, VEGFC, CAMK2N1, FKBP14, MAP9, RAMP1, BPGM, COL4A2, RALGDS, RAF1, BBS9, RPL41, SMC4, TMBIM1, LUM, MAP4K5, RPH3AL, IFT74, NLRP3, ZNF214, LRRC47, CD82,
UPF2, DNASE1, NID1, PLAUR, KCNMA1, FOXE1, LYST, ARL15, MMP16, SLC1A1, SLC25A17, BCL3, TOM1L1, MTHFD2L, CDK8, PSG2, SORBS2, IFT56, SNX13, PIWIL1, KCTD5, EXT2, ZNF112, UNC119B, VAMP4,
UBE2E1, NAA50, IFT140, NECAP1, FAM193B, VSTM4
